CPC008 A549 6H-mls-0437633.0003-10.0
Homo sapiens, Enrichr library LINCS L1000 Chem Pert

Set type: genes differentially expressed after treatment with a drug or compound
Resource: https://clue.io/

Up-regulated or higher (71):
- ATG9A (autophagy related 9A)
- PRPF4 (pre-mRNA splicing tri-snRNP complex factor PRPF4)
- IQSEC3 (IQ motif and Sec7 domain ArfGEF 3)
- AURKA (aurora kinase A)
- PKIG (cAMP-dependent protein kinase inhibitor gamma)
- ELAC2 (elaC ribonuclease Z 2)
- PGGT1B (protein geranylgeranyltransferase type I subunit beta)
- KDM4C (lysine demethylase 4C)
- LAMB4 (laminin subunit beta 4)
- ATG3 (autophagy related 3)
- CRELD2 (CRELD disulfide isomerase 2)
- ZNHIT3 (zinc finger HIT-type containing 3)
- SLC29A1 (solute carrier family 29 member 1 (Augustine blood group))
- ZNHIT2 (zinc finger HIT-type containing 2)
- CYP51A1 (cytochrome P450 family 51 subfamily A member 1)
- OGT (O-linked N-acetylglucosamine (GlcNAc) transferase)
- NMT1 (N-myristoyltransferase 1)
- IDUA (alpha-L-iduronidase)
- HESX1 (HESX homeobox 1)
- NISCH (nischarin)
- HAVCR1 (hepatitis A virus cellular receptor 1)
- FOXO3 (forkhead box O3)
- WASHC4 (WASH complex subunit 4)
- EPB41L3 (erythrocyte membrane protein band 4.1 like 3)
- KCND3 (potassium voltage-gated channel subfamily D member 3)
- NRXN2 (neurexin 2)
- ITSN1 (intersectin 1)
- LOC100508797
- ZNF79 (zinc finger protein 79)
- ATXN10 (ataxin 10)
- ULK2 (unc-51 like autophagy activating kinase 2)
- RNASEH1 (ribonuclease H1)
- AGO2 (argonaute RISC catalytic component 2)
- NPHP4 (nephrocystin 4)
- NRP2 (neuropilin 2)
- C6orf62 (chromosome 6 open reading frame 62)
- EGLN1 (egl-9 family hypoxia inducible factor 1)
- BMAL1 (basic helix-loop-helix ARNT like 1)
- RENBP (renin binding protein)
- PSMD10 (proteasome 26S subunit, non-ATPase 10)
- PTMA (prothymosin alpha)
- PPIA (peptidylprolyl isomerase A)
- ABI2 (abl interactor 2)
- EXOSC4 (exosome component 4)
- IFT81 (intraflagellar transport 81)
- HR44
- GOLGA2 (golgin A2)
- PLSCR2 (phospholipid scramblase 2)
- ZNF783 (zinc finger protein 783)
- DUSP7 (dual specificity phosphatase 7)
- LHCGR (luteinizing hormone/choriogonadotropin receptor)
- VHL (von Hippel-Lindau tumor suppressor)
- SMAD3 (SMAD family member 3)
- RNF34 (ring finger protein 34)
- CDC27 (cell division cycle 27)
- ATP6V0C (ATPase H+ transporting V0 subunit c)
- SYNRG (synergin gamma)
- GTF2H2B (general transcription factor IIH subunit 2B (pseudogene))
- PPFIBP2 (PPFIB scaffold protein 2)
- ZNHIT6 (zinc finger HIT-type containing 6)
- JAG2 (jagged canonical Notch ligand 2)
- CD47 (CD47 molecule)
- KCNQ1 (potassium voltage-gated channel subfamily Q member 1)
- ZNF787 (zinc finger protein 787)
- CACNA1G (calcium voltage-gated channel subunit alpha1 G)
- CD4 (CD4 molecule)
- TMEM161A (transmembrane protein 161A)
- PPP1CC (protein phosphatase 1 catalytic subunit gamma)
- RALBP1 (ralA binding protein 1)
- ZNF33B (zinc finger protein 33B)
- SLC30A10 (solute carrier family 30 member 10)

Down-regulated or lower (67):
ABHD2, ADAM19, AFM, AGK, AK2, ALX3, AMDHD2, ANK2, APOE, ARHGAP33, ASMT, BCAT2, BZW1, C10orf95, CARMIL1, CASP6, CCDC181, CCL17, CCL18, CCL19, CD7, CDK10, CEBPE, CIB2, CLN5,
CLTB, COL8A1, CSNK1A1, DHRS2, DICER1, DNAH17, DNAJC4, DPYD, DRAM1, DSCR4, DSG2, ECEL1, EIF4E2, ETHE1, FAM120A, FAM163A, FAT1, GOLGB1, GP2, GUCY1B1, GUCY1B2, HBB, HBS1L, HHEX, IGFBP2,
INF2, LYRM1, NAXD, NCK2, NFE2L2, NRF1, PDIA6, PLA2G15, PLSCR1, PRB1, PSMC6, PUM2, PVRIG, RPP38, SIRT5, TBC1D31, UBE3C
